# Profiles Wt Qk-Ko Microglia GSE121223 1

Organism: Mus musculus
Source: Enrichr library RNAseq Automatic GEO Signatures Mouse
Set type: genes differentially expressed between conditions of a GEO RNA-seq study

Up-regulated or higher (250):
4930507D05Rik, Acsl4, Acss1, Adam22, Adamts1, Adgb, Aftph, Ago4, Akap7, Akr1a1, Aldh9a1, Alox5, Amz1, Aoah, Apaf1, Aph1c, Arid4b, Atad2, Atl2, Bambi, Bbx, Bcas2, Best1, C130050O18Rik, CAAA01147332.1,
Cacna1s, Ccnd1, Cd14, Cd300a, Cd3d, Cd5l, Cd82, Cdc42bpg, Cdkn1b, Cep192, Cep57, Chst10, Cnbp, Cnksr3, Crim1, Ctla2b, Cybb, Cyth1, Ddx5, Dennd2c, Dnajb2, Dock1, Eed, Eef1b2, Eif1,
Enpp4, Epc1, Epg5, Epm2aip1, Erbin, Ero1a, Esyt1, Esyt2, Exoc1, Exoc6, Ext1, Fau, Foxo3, Fth1, Fzd8, G3bp1, Gadl1, Gde1, Ggta1, Gk, Gm10275, Gm13717, Gm15459, Gm15500, Gm17083,
Gm17976, Gm21769, Gm29094, Gm4332, Gm5934, Gm7902, Gm9794, Gpnmb, Gpr31b, Gpr65, Gtf2e2, Gvin3, H2aj, H4c16, Haao, Haus8, Hemgn, Herpud1, Hexim1, Hmga1b, Hpn, Hprt1, Hpse, Hyi, Igfbp4,
Iscu, Isy1, Itpa-ps1, Ivd, Jade1, Jdp2, Kat2b, Mpp1, Ktn1, Limd1, Lpxn, Lrba, Lsm11, Man2a1, Map3k5, Map4k3, Mgmt, Mmd, Ms4a4a, Ms4a6c, Ms4a7, mt-Co3, Mt1, Myl12b, Myo1b,
Myo1c, Nabp1, Naca, Nat9, Ndufaf7, Nedd4l, Nme3, Nme4, Nr3c2, Nrbp1, Nub1, Lnpk, Oat, Pak1ip1, Pepd, Pfkl, Phospho2, Pkmyt1, Pla2g15, Pla2g4a, Plk3, Plxna1, Polr1b, Ppan, Ptger4,
Pxdc1, Rab3gap2, Rabac1, Rack1, Rap2a, Rgs1, Rheb, Rpl10, Rpl13, Rpl15-ps2, Rpl17, Rpl18, Rpl23, Rpl27-ps3, Rpl30, Rpl34, Rpl35, Rpl36, Rpl36al, Rpl36a, Rpl37a, Rpl38, Rpl9, Rplp0, Rplp1, Rplp2,
Rps12-ps3, Rps14, Rps15, Rps19, Rps20, Rps21, Rps23, Rps23-ps1, Rps24, Rps27, Rps28, Rps3, Rps4x, Rps5, Rps7, Rpsa, Rtcb, Selenbp2, Selenoh, Selenom, Sem1, Serp1, Sestd1, Sgk1, Sgsh,
Sh3glb2, Slc26a11, Slc29a1, Slc8a1, Smox, Snrpe, Sntb2, Snx24, Sod1, Sra1, Srsf7, Ssh2, St3gal6, St8sia4, Stab1, Stk17b, Stn1, Suz12, Syngr1, Syngr2, Tasl, Tasp1, Tbca, Tigar, Tnni3,
Tnrc6a, Tomm7, Topbp1, Tpst1, Tpt1, Trappc6a, Trp53i11, Trpm2, Tuba4a, Ubald2, Ubc, Ube2q2, Ube2s, Ubxn2a, Use1, Vamp4, Vars1, Wdr11, Wee1, Wwp1, Yrdc, Zdhhc20, Zfp263, Zfp367

Down-regulated or lower (250):
Rhog, Grik5, Tnfrsf17, Kif3b, Snx3, Sfrp1, Tsc22d1, Klhdc3, Csf1r, Pea15a, Hnmt, Abcd3, Fam3a, Ppfia4, Egr2, Gpr83, Chmp1b, Abhd4, Cpeb1, Acsf2, Scd2, Fkbp7, Jam2, Naaa, Fads1,
Armcx2, Ppm1l, Apba1, Cask, Sulf2, Mid1ip1, Borcs8, Islr, Rab6b, Gbp2, Nes, Slc41a1, Mlf2, Gm15580, Slc45a3, Aebp1, Mfap3, Itgb3, Cfl1, Gna14, Cdon, Tmem106a, Ldlrad3, Sall1, Ankrd12,
Chst1, Pou3f1, Kcnj2, Bmp6, Treml6, Vav2, Casp9, Myo5b, Cmtm4, Tpp1, Cd22, Kcnj9, Rab12, Trpc4, Ciita, Mmp12, Gpsm3, Alas2, Col5a1, Gm5641, Carmil1, Fbrsl1, Sec14l2, AA986860, Hook3,
Eeig1, Wars1, Tubb2b, Akap5, Rbl1, Ctss, Ppp1r13b, Styxl2, Cxcl9, Gpr155, Neurl1b, Bcl9l, Npas4, Srd5a3, H2-M3, Arhgef40, Rab5c, Necap2, Slc36a1, Clec1a, Lair1, Slc68a1, Clec4a3, mt-Nd4l, Sord,
Dpy19l3, Cfb, Slc16a9, Chd5, Lag3, Pacsin1, H2-D1, Nacc2, Natd1, Sema3f, Gltp, Washc4, Cmtm6, H2-T23, Shisa7, Smpd3, 2900026A02Rik, Slc43a2, Vrk3, Chst8, Agpat3, Itgam, Tlr3, Sycp3, Ergic1,
Rab1b, Rnf7, H2-Aa, Adam9, Wasf2, Ptgfrn, Ube2v1, Alg3, Nectin2, Slc2a5, Rnf44, Gmfb, Slc8a2, Gm13835, Pfas, Plec, Tmem100, H2-T22, Palld, Or5v1, Cd276, Gimap1, Eng, Get1, Actr3b,
Zfp563, Thbs4, Nbl1, Sbk1, mt-Nd1, Ahdc1, H2-Eb1, Cd36, Lgals9, Slc29a4, Zdhhc3, Itgax, Serpina3g, Pacs2, Treml2, Daglb, Spns2, Zdhhc8, Prune2, Lgals3bp, St3gal2, Gm10443, Fubp3, Unc13b, Lpar5,
Sulf1, Cd74, Sf3b4, Il1rl2, Abcc3, Foxk2, Sema6a, P2ry12, Ablim1, Sparc, mt-Atp8, Adgrg1, Tmc7, Igfbp2, Kcna7, H2-DMa, Cx3cr1, Rnf180, Slc66a1, Zfp691, Cxxc5, Scamp3, Fkbp6, Loxl3, Tgs1,
mt-Cytb, Acp2, Ace, Zfyve28, Tap1, Reep3, Rtl6, H2-Oa, Slamf8, Hlf, Elk3, Mpv17l2, Slc44a2, Dagla, Klf3, Iqgap3, Garre1, Mfrp, Gpr34, Klhl18, Ly6e, 4833439L19Rik, Tom1l1, Upk1b, Mdfi,
Fkbp14, Arhgef10l, Lrrc57, Myo18b, Adgre1, Secisbp2l, Slc23a2, Sirt2, Ptms, Gng12, Fgl2, Fxyd6, Gm2a, Gm3264, Plcb3, Slc36a2, Pknox2, Rtn4rl1, Ccl9, Mxra8, Klrb1a, Eya4, Rnf5, Abcg2, H2-Ab1

Study: GSE121223
